Gene list: CPC008 A375 24H-BRD-K12401458-10.0
Species: Homo sapiens
Database: Enrichr library LINCS L1000 Chem Pert
Set type: genes differentially expressed after treatment with a drug or compound
Resource: https://clue.io/

Up-regulated or higher (100):
AASS, ABI2, ACD, ACSF2, ALG12, ASAP2, ATP2C1, ATP5F1D, CALY, CPD, CTSL, DECR2, DPT, EHD2, EPS15, FAM234B, FASTKD5, FBLN2, FSD1, GAPDH, GATA2, GINS3, H2BC8, HTR5A, HUNK,
IDUA, IGHM, IGHMBP2, IGKC, IGLL1, IL13RA1, ILF2, INF2, INTS9, ISG20, ITGA2B, KAT8, KAZN, KCNJ12, KCNMA1, KDM4A, KDM5B, KHDRBS3, KRT4, L1CAM, LGALS8, LMO4, LOX, MAGI1, MAP2K2,
MICOS10P1, MPZL1, MRM1, NCR3, NPEPL1, NPHP4, NPRL3, OLFML2B, PATJ, PAX4, PCNA, PHKA1, PKLR, PLCE1, PLPBP, PLSCR2, PODNL1, POU3F2, PPFIBP2, PPIA, PPIC, PRPF18, PRPF4, REEP4, REEP5,
RPA1, RREB1, RTN3, SERPINB13, SHTN1, SLC27A3, SLC29A1, SPIDR, SYT11, TALDO1, TANC2, TBC1D1, TBX10, TDRD3, TGFB2, TIMP3, TJAP1, UBR7, UGDH, USP15, VEGFA, WNT7A, WSB1, WSB2, ZNF329

Down-regulated or lower (81):
AAK1, ABCD1, ABCF3, ABLIM1, ADCY2, ADGRB3, ADGRE5, ADH7, AGL, AKR1C1, AQP1, ARF1, ARHGAP25, ARRB2, ASAP3, ASIC2, ASMT, ASPH, ATP6V0E1, ATP9A, ATXN7L1, BABAM2, BIN1, BLK, BTC,
CACNB1, CALM1, CAPNS1, CAPRIN1, CAPRIN2, CARTPT, CASKIN2, CCDC33, CCL5, CEP83, CFLAR, CGGBP1, CIB2, CLN3, CNOT6, CRIPT, CSH1, DDR2, DEPDC5, DHRS2, DKC1, DNAH17, DNAJC4, DNTTIP2, DPY19L2P2,
DRAP1, DRD3, DUSP4, EAF2, EHMT1, EIF3H, EPHA3, ERAP1, ERG, ESRRA, ESS2, ETS2, FGFR2, FYN, GAR1, GATA3, GBP2, GOLPH3L, GREM2, GRIN1, H3C11, HEMK1, NALF2, NOP14-AS1, RETREG2,
RFX5, RMC1, SLITRK2, STX1A, TFDP1, TNFRSF21
